Organism: Homo sapiens
Source: Harmonizome dataset LINCS L1000 CMAP Signatures of Differentially Expressed Genes for Small Molecules
Set type: small molecule perturbation
Association: gene-small molecule associations by differential expression of gene following small molecule perturbation
Measurement: gene expression by L1000 assay

Increased expression (25):
ABCC3, ASRGL1, CBS, CHEK2, FHL1, FXYD2, GPX3, GUSBP11, HOXC10, ITM2A, LEPR, LY6E, NPTX2, OXTR, PBLD, PLAC8, PRKACB, PROM1, SCN3A, SLC37A4, SLC3A1, TPD52L1, TRPS1, TSC22D3, TWIST1

Decreased expression (50):
HES1 RASSF2 HHEX MAFF THBD GADD45B HMOX1 NRN1 PHLDA2 ADO SLPI MARCKS CBLB IL32 SGK1 SOD2 WT1 BTG2 CST1 SLC30A1 ADRB2 ATF3 PHLDA1 MAT2A JUNB
IER3 JUN MYC IER2 NEDD4L DUSP6 TAP1 ZFP36 NAMPT BIRC3 ICAM1 TACSTD2 ACOT9 IL1RN RBM12 TNFAIP3 TCIM RAB11FIP1 CDCA4 HP SOX4 CD55 HSPA1A RELB CCND2

Gene set: BRD-K19220233_JNK-9L_HME1_3_h_3.33_um
